Genes Down-Regulated In HDACi 106 Changed Genes In Heart Of WT Mice GSE10745
Mus musculus, Enrichr library HDSigDB Mouse 2021

Study: GSE10745
Set type: gene signatures collected for Huntington's disease research
Resource: https://www.hdinhd.org/

Genes (62):
Mcm5 Cav1 Igfbp7 Ltbp2 Rbp1 Aebp1 Acta2 Mlana Wt1 Sulf1 Col16a1 Stbd1 Bgn Smoc1 Slc1a4 Mfap5 Nppa Vim Map1b Ube2g1 Fgf12 Dkk3 Dct Myl4 Il33
Socs2 Ctsk Itgbl1 Pls3 Coq10b Gpx3 Rgs7 Myl7 Olfml2b Mybphl Zfp91 Timp1 Kcnj3 C2 Endod1 Angpt1 Ccn4 Nudt4 Adamts19 Mrps6 Lgals3 Per2 Stard10 Gng2 Triobp
Gja5 Adamts2 Fstl1 Tpm2 Ap3s1 Htra4 Irgq Nupr1 Tgfb1i1 Uhrf1 Podn Gucy1a1
